Gene set: fluticasone-2928
Species: Homo sapiens
Database: Harmonizome dataset CMAP Signatures of Differentially Expressed Genes for Small Molecules
Set type: small molecule perturbation
Association: gene-small molecule associations by differential expression of gene following small molecule perturbation
Measurement: gene expression by microarray

Increased expression (98):
QTMAN, STARD13, KDM4B, DUSP1, THBS1, SAMSN1, AP3S2, MMP19, MT2A, LIMD1, NPTX1, NTF3, CES3, NAP1L2, DYNC2I1, CDH6, CCNA1, CRISPLD2, GSN, TNC, FPR1, BIN1, FKBP5, OLFM1, SLAMF1,
NINJ2, IL27RA, PORCN, CSGALNACT1, PFKFB4, SOCS1, CPM, RCAN1, ANKEF1, LTBP1, ACACB, SLC13A3, PER1, FGR, ISG20, SERPINE1, TMOD1, MT1X, IDS, MT1E, RHBDF2, FAM13A, ANK3, CCL20, FLT3,
RHOB, ADA2, ACVR1B, USP53, UPP1, ZBTB16, ACSL1, SFN, EYA1, ZHX3, RHOH, IL24, FBXO31, PDE4DIP, TPST1, KLF9, MUC1, MAFB, IL6ST, PRKAR2B, PLSCR3, TNFSF4, POU5F1B, RPRM, TRIM29,
MT1F, ZBTB20, AREG, HMOX2, MT1H, OGFR, CLCF1, MCAM, MTAP, SDC2, PGAP3, TSC22D3, OLAH, ADORA3, IL1R2, APBB2, GVINP1, MT1G, NCF1C, TMT1A, LILRB2, MT1HL1, ANGPTL4

Decreased expression (99):
- ACAD10 (acyl-CoA dehydrogenase family member 10)
- ACADS (acyl-CoA dehydrogenase short chain)
- ADA (adenosine deaminase)
- ADAM23 (ADAM metallopeptidase domain 23)
- ADGRA3 (adhesion G protein-coupled receptor A3)
- AGPAT3 (1-acylglycerol-3-phosphate O-acyltransferase 3)
- ANKFY1 (ankyrin repeat and FYVE domain containing 1)
- AP3M2 (adaptor related protein complex 3 subunit mu 2)
- BCL7C (BAF chromatin remodeling complex subunit BCL7C)
- CCL2 (C-C motif chemokine ligand 2)
- CHKB (choline kinase beta)
- CHST10 (carbohydrate sulfotransferase 10)
- CLDN15 (claudin 15)
- CPSF7 (cleavage and polyadenylation specific factor 7)
- DIXDC1 (DIX domain containing 1)
- DOLK (dolichol kinase)
- EGR2 (early growth response 2)
- EGR3 (early growth response 3)
- ENPP2 (ectonucleotide pyrophosphatase/phosphodiesterase 2)
- EPHA4 (EPH receptor A4)
- EPHX1 (epoxide hydrolase 1)
- ERN2 (endoplasmic reticulum to nucleus signaling 2)
- FBXL15 (F-box and leucine rich repeat protein 15)
- FOSL1 (FOS like 1, AP-1 transcription factor subunit)
- GCH1 (GTP cyclohydrolase 1)
- GEM (GTP binding protein overexpressed in skeletal muscle)
- GJA1 (gap junction protein alpha 1)
- GPATCH2 (G-patch domain containing 2)
- GPR65 (G protein-coupled receptor 65)
- GUSBP3 (GUSB pseudogene 3)
- IL1B (interleukin 1 beta)
- IMPACT (impact RWD domain protein)
- IRF1 (interferon regulatory factor 1)
- ITGB7 (integrin subunit beta 7)
- KCNK5 (potassium two pore domain channel subfamily K member 5)
- KDM7A (lysine demethylase 7A)
- KPNA5 (karyopherin subunit alpha 5)
- LAMP5 (lysosome associated membrane protein 5)
- LIMD2 (LIM domain containing 2)
- LOC157562
- LRP6 (LDL receptor related protein 6)
- LRRK1 (leucine rich repeat kinase 1)
- MICAL3 (microtubule associated monooxygenase, calponin and LIM domain containing 3)
- MINDY3 (MINDY lysine 48 deubiquitinase 3)
- MMP2 (matrix metallopeptidase 2)
- MYBPH (myosin binding protein H)
- MYH9 (myosin heavy chain 9)
- MYL5 (myosin light chain 5)
- N4BP2L2-IT2 (N4BPL2 intronic transcript 2)
- NFE2 (nuclear factor, erythroid 2)
- NLRX1 (NLR family member X1)
- NOL12 (nucleolar protein 12)
- OPA3 (outer mitochondrial membrane lipid metabolism regulator OPA3)
- P2RY6 (pyrimidinergic receptor P2Y6)
- PARP12 (poly(ADP-ribose) polymerase family member 12)
- PCOLCE2 (procollagen C-endopeptidase enhancer 2)
- PDZD7 (PDZ domain containing 7)
- PITPNM1 (phosphatidylinositol transfer protein membrane associated 1)
- PLEKHA5 (pleckstrin homology domain containing A5)
- PLS1 (plastin 1)
- PNOC (prepronociceptin)
- PRR14L (proline rich 14 like)
- PRRG1 (proline rich and Gla domain 1)
- PTGS2 (prostaglandin-endoperoxide synthase 2)
- RAD54L2 (RAD54 like 2)
- RNF126P1 (ring finger protein 126 pseudogene 1)
- RNF44 (ring finger protein 44)
- RPL23AP7 (ribosomal protein L23a pseudogene 7)
- SERPINB10 (serpin family B member 10)
- SLC17A9 (solute carrier family 17 member 9)
- SLC25A15 (solute carrier family 25 member 15)
- SLC27A5 (solute carrier family 27 member 5)
- SLC29A3 (solute carrier family 29 member 3)
- SLC38A6 (solute carrier family 38 member 6)
- SLC41A3 (solute carrier family 41 member 3)
- SLC7A5 (solute carrier family 7 member 5)
- SPR (sepiapterin reductase)
- ST8SIA4 (ST8 alpha-N-acetyl-neuraminide alpha-2,8-sialyltransferase 4)
- STAP1 (signal transducing adaptor family member 1)
- STT3A (STT3 oligosaccharyltransferase complex catalytic subunit A)
- TBC1D17 (TBC1 domain family member 17)
- TEC (tec protein tyrosine kinase)
- TEP1 (telomerase associated protein 1)
- TERT (telomerase reverse transcriptase)
- TMA16 (translation machinery associated 16 homolog)
- TMEM158 (transmembrane protein 158)
- TMOD3 (tropomodulin 3)
- TPCN1 (two pore segment channel 1)
- TRAIP (TRAF interacting protein)
- TRDMT1 (tRNA aspartic acid methyltransferase 1)
- TRIM25 (tripartite motif containing 25)
- TRIM36 (tripartite motif containing 36)
- ULK1 (unc-51 like autophagy activating kinase 1)
- USB1 (U6 snRNA biogenesis phosphodiesterase 1)
- USP19 (ubiquitin specific peptidase 19)
- ZBTB39 (zinc finger and BTB domain containing 39)
- ZC3H12A (zinc finger CCCH-type containing 12A)
- ZC4H2 (zinc finger C4H2-type containing)
- ZDHHC24 (zDHHC palmitoyltransferase 24)
